# CPC012 A375 6H-BRD-K61776140-10.0

Organism: Homo sapiens
Source: Enrichr library LINCS L1000 Chem Pert
Set type: genes differentially expressed after treatment with a drug or compound
Resource: https://clue.io/

Up-regulated or higher (59):
ZNRF4 CCR1 ZP2 NPM1 ERLIN1 POLR1HASP EPOR PPP1R14B ERG ZNF93 BMP15 DAPK1 JUN C2CD5 MAP2K3 PTK2B ARIH1 TM4SF1 SLC29A1 CYP51A1 ENDOU CBLL1 ARHGEF3 APBA1 UBE2C
ZRSR2 ADCY2 SOX11 VEGFA ANP32A ADAM10 ZNHIT1 ZSCAN12 MNAT1 UBQLN2 ARID4B ZNF839 ADH5 SMNDC1 CYP2J2 C5 ZZEF1 SLC27A3 CTF1 ZNF84 NOTCH1 GRID2 CD40 ASRGL1 EDA2R
PKLR CCL25 BMP10 ZPBP LSM14A DR1 HSD17B11 DOCK6 ATP6V0E1

Down-regulated or lower (8):
FZD7, CHD3, ACSL5, MELK, ZNF862, CHL1, DSP, HSPH1
